Gene set: GSE90531 Tam-HDAC3betaKO Mm BulkRNA-seq Islet
Species: Homo sapiens
Database: Enrichr library Diabetes Perturbations GEO 2022
Study: GSE90531
Set type: genes differentially expressed in disease samples or models against controls
Resource: https://appyters.maayanlab.cloud/#/Gene_Expression_T2D_Signatures

Up-regulated or higher (160):
GNG13, LPAR1, PPP1R1A, CIDEC, ATP4A, IL22RA2, RAB17, ADORA1, SH2D7, SLC16A9, ADAM32, DEPDC7, LY6G6D, CAPN11, PABPN1L, KCNIP2, CLIP4, SBK2, LTBP2, BARHL1, POPDC2, CYP24A1, DLGAP2, NPTX1, EBF4,
F13A1, NPAS3, VWA5B1, UCN3, SCO2, PHYHIP, CNTNAP2, LOXL2, TRDN, RELN, RPRML, CBS, UBE2U, HRH3, RIMBP3, GPX2, DIRAS2, S100Z, GRP, PRSS8, SLITRK1, DOC2B, GSTM2, EPHA8, SLC22A6,
CRHR1, MMP10, DACT1, RASSF10, OAF, PRRT1, TEKT5, TRPC4, MAGEB16, FRAS1, NNAT, FOSB, EVI2B, SLCO4A1, LAMP3, GPD2, TSKU, ARHGAP8, SGPP2, LMX1B, EDARADD, UPK3A, CNTNAP3, SHISA2, LAMP5,
UST, OXT, LRRC26, DIO1, MCHR1, KCNH5, RASD1, BACE2, MYBPH, PDE1C, FGF17, NT5DC2, SH3BP1, ARTN, CASKIN1, CLSTN3, SPOCK1, APOH, RAET1E, ADAMTS17, ARC, SCX, IGFLR1, CLEC2L, TMEM144,
ABCB5, HS3ST5, PRR32, CCL17, ASB9, ACTA1, SLPI, GCNT1, RAD51AP2, CDH22, BRINP2, SGCZ, KLK10, RBFOX3, TNFSF14, CDHR1, REEP2, DSPP, P2RY1, TMEM151B, ZPLD1, TNR, VSNL1, NRCAM, CHSY3,
ADAD1, HS3ST2, GABRD, NR1H4, C1QA, SLC6A11, TRPM6, SLC15A2, ITGB8, NANP, STK33, VSTM2L, F13B, SOX4, PTCHD3, RNF186, PCDHB1, RHBDL3, KCNK16, RADIL, AZGP1, DPP4, NELL1, TMPRSS2, ITLN1,
PLK5, CSMD2, SLITRK6, DUSP15, LANCL3, DOK7, CYP26B1, PCDH15, TMEM179, VIPR2
